Organism: Mus musculus (genes given as human orthologs)
Source: Harmonizome dataset GEO Signatures of Differentially Expressed Genes for Transcription Factor Perturbations
Set type: transcription factor perturbation
Association: gene-transcription factor associations by differential expression of gene following perturbation of transcription factor
Measurement: gene expression by microarray

Increased expression (1386):
RNF2, VSIG10, FCSK, RAC1, ATXN3, JADE2, ABRA, AEBP2, SRXN1, AGPAT3, ZDHHC24, E2F8, SF3B2, PDZD8, MAP4K1, TEX261, CRLF3, CYRIB, UPK1B, KBTBD11, BBS4, MRPS25, IGSF8, METAP2, AGBL3,
PDPR, ANGPTL2, CKS1B, ADI1, PRELID3B, LRRC8C, TNFRSF9, JPH2, KCTD13, PITPNC1, CNEP1R1, ABI3, TOMM70, ACSL4, MRPL18, CDC73, CEP170, FNDC3A, CHTF18, SYT6, UBTD2, VEGFC, PRPF31, FAM91A1, ZNF426,
DCP2, MTDH, CDK6, CACNG2, ATP8B2, TTC7A, ARL3, IGBP1, MND1, RNF11, ZFP28, HS2ST1, KNSTRN, HP1BP3, MYO18A, RYK, OXCT1, ARHGAP28, UBR5, UBTF, RNF168, ATAD2, PRKAR2A, FAR1, SIPA1L1,
TNRC6A, SACS, TUBB, RAB2B, PHAX, PCCA, NOP9, MYCBP2, THOC6, RIOX2, GPT2, RUNX3, AKAP1, SMIM15, SKAP2, TAOK3, FYTTD1, MTMR6, SEPHS1, CLCN3, CIT, PTGER3, EPRS1, DVL1, ARID4A,
ATAD3A, CIB4, PFDN4, FAM162A, ALG3, BCL7C, YWHAG, G3BP1, TOGARAM1, EIF1AX, SSR1, TRIM33, FKRP, RPL36A, NISCH, SLBP, MAPK1IP1L, BNIP2, SAMD8, RDX, IPO9, XPA, RPL5, GSTP1, SLK,
CILK1, PPM1L, CDC25C, CC2D1B, COX5B, STOX1, CCP110, AKAP11, NUP58, HOXA5, ZDHHC3, NUCLEOLIN, PPM1A, E2F7, COPS6, PAK2, PPM1B, CST5, GORASP2, RASSF3, CTDSPL2, TMEM248, CDC42, TMEM106B, TTLL3,
DCUN1D1, PIGO, PECR, TMEM215, PSMB10, BTN1A1, PHF6, SESN1, DDRGK1, MIMS1, NUCKS1, WNK1, SPAG9, PRXL2A, R3HCC1, MAT2B, HNRNPA3, SLC25A39, BLMH, SS18L1, ENGASE, HSPA13, HPF1, SKOR1, GOT1L1,
MED10, MTHFD1L, ENY2, MBTPS2, ALDOA, TSLIG3C, HAUS4, UTP15, ACTR2, KLHL20, MPND, PI4K2B, GCN1, AMFR, MAP3K2, ANKRD40, SARNP, GLI3, GMDS, TRIM37, TMA7, EPB41L2, CETN1, NAGPA, GFOD2,
SULF1, DMTN, TDG, TLCD5, PGPEP1, ADAMTS9, KLHL15, APPBP2, PRKCH, INSC, CHLSN, MUC1, RAD9B, COLEC11, GTPBP10, ERAP1, RAB11A, EPM2AIP1, CKAP5, C2orf68, NUDT15, LIG3, FAM168B, LYPLA1, COL8A2,
YBX3, AKAP6, NDC1, NCOA2, SUCLA2, STARD9, NOL8, PPM1E, VAMP3, MRPL53, PSMD11, CSDC2, POFUT2, AP2M1, PYM1, GNPTAB, DPH5, IGLON5, FBXW7, DBH, USP40, SLC7A1, TAF1, HDC, BGLAP,
CDC50A, D2HGDH, AMD1, MCM4, RPF1, AP1G1, SYPL1, PDLIM1, CUL4A, TXNDC5, PFKL, GPALPP1, TXNL4B, SLC45A4, DNAJB2, GOT1, PIAS4, RFC1, SENP2, PGAP6, GSK3B, RAD17, USP7, TNKS2, NFAT5,
SNHG6, GRB7, NUSAP1, EMILIN2, ENTPD5, E2F3, EARS2, LRP12, EPC2, BRPF1, NEURL3, QARS, CLNS1A, GIT1, DNHD1, METTL13, SNX30, TADA2A, SRSF3, ZSWIM6, ERLIN2, SYNJ1, TMEM143, MPRIP, ADAMTSL4,
ZDHHC2, ZNF248, SH3BP1, SLC25A29, SLC9A8, BCL9L, TCF3, LACTB, MTSS1, BCCIP, ZNRF2, USP28, SRC, ATP1A1, FRMD4A, CDC5L, CCT2, RBM39, ZMIZ2, ATF2, ARHGDIA, MIEF1, CARD6, ADIPOR2, KCNJ9,
PAPSS2, CEP135, AMER1, C8orf82, NOC3L, AGO1, LUC7L2, TMEM167A, IBTK, YPEL2, RSRC1, PXMP4, PUS7L, HNRNPD, ISY1, E2F4, RAB27B, PODN, NFYA, AP5Z1, RIOK3, CSTF2, U2SURP, LRRCC1, EGLN1,
TATDN1, TPGS2, SPIRE1, MFN1, SNRPB2, CTNNBL1, DDX21, STIM1, HSP90B1, HTATSF1, KDM2B, ATP7A, UCN3, FUBP3, ERP29, HDAC4, ZBTB12, ZC3H7B, UBC, ZDHHC20, SERINC3, ZNHIT1, WAPL, MCM9, PSMD10,
MPHOSPH9, SMYD3, MARCHF10, WRNIP1, RECQL, ARPC3, AGPS, HSPA14, CLIP4, CHAMP1, TP53BP1, HMGB2, STT3A, AKT1, ALG11, MEX3B, ITSN1, ZPBP, EHF, KHDC4, DIP2B, HACL1, TNRC6B, PRR11, ATOSB,
RPRD1B, ASRGL1, PODXL, RRS1, POLR1C, GATAD2B, DCUN1D3, BORA, SPART, KCNN1, ZFX, AGPAT5, AOC3, TLK1, SIN3A, HDAC2, HOOK3, ELP6, GALC, RNF17, ZFTRAF1, CLPB, PTDSS1, NDUFB9, MYL2,
ZNF616, AMBRA1, NDUFB2, KLHL24, CREBBP, DNAJC11, SGMS1, SLC35B1, INTS6, SPRED2, CLINT1, ANAPC16, IRAK2, EEF2K, KIF11, INTU, LAMTOR2, MIGA1, GPR174, TTC19, TBC1D24, PTPRJ, UBA6, ENPP4, ABCF1,
LENG9, MED14, KRTAP5-1, NDUFV2, RNF13, SARDH, OTUD4, GSS, PLA2G12A, NUDT21, PDP1, DIDO1, LRRC3, VEZF1, RPTOR, BAZ2A, ISG20L2, S100PBP, TBC1D16, MTHFR, ADORA2A, PRR12, TECPR1, RPL34, YARS1,
CDK16, LONRF1, ATXN1, BMI1, PRELID2, LAS1L, DEPDC1B, HSPA4L, KIF13A, DDX11, POLR1D, PKN1, ARCN1, ADCY7, ST3GAL5, PRPF40A, NAP1L1, PPP4R2, ROCK2, MAPRE2, SDAD1, ANKRD17, NMT1, FARP2, TMEM229B,
UTP6, QTRT1, ALDH7A1, FAM204A, NOTUM, KIF1B, ADSS2, TMPPE, RFXANK, GP2, SLC35F6, BKGD, DDX39B, FKBP2, SSR3, DYNLT1, ZDHHC18, ATP13A2, DTL, MOBP, MAST4, EHMT2, TOMM20, AMER3, ALOXE3,
NEK4, ABHD14A, DHDDS, ACO2, TSLIG3B, SWI5, CADPS2, PALS2, CIZ1, CDCA8, EIF2B5, HSD3B1, CFAP53, ZSWIM8, RSAD1, GTF2H1, CCDC47, MRPL50, TMEM72, TTC27, FAM193B, SLAIN2, DHX29, AQP11, SLC25A4,
ITFG1, KIF2C, WDR3, FZD3, PLXNA2, ZSWIM9, SPG7, PGGT1B, SLC1A1, VPS4B, DNAI1, EHD4, APC, ACADL, GAS2L3, MVP, ITPR1, PSMA1, PHF10, PGD, MPPED1, NDUFS2, NOTCH2, ARF3, ERAL1,
PSIP1, MTMR3, LTBP4, CPLX2, MED1, CNPY2, ACSL1, TIGD3, ACKR4, UPK3B, RNFT1, UCK2, GRK2, EIF2S3, TRIO, NIP7, SERBP1, YAP1, HUWE1, MARCHF5, ADCY1, SSB, TMED2, GMPPB, HOXB9,
RBM48, CMC2, IQGAP3, MTMR4, RABGAP1, VSTM4, SARS1, USP39, CHD1L, PATZ1, KIF2A, BAHCC1, EXOSC7, DENND5B, RABEP1, SMPD3, CTXN2, FAM76B, QDPR, GSTO1, AAK1, XPO7, PNMT, SYT8, HSD17B4,
CSMD3, GABPB1, NEDD4, ANKRD12, PRAF2, NOP16, TIMCC, H2AC25, PLXNB2, SHROOM3, NARS1, CPD, CDC42BPA, EXOC3, DHRS4, MKLN1, CHPF2, POLD3, TRMT44, UBE2B, HS3ST2, GATA2, PLGRKT, SLC12A2, ENTR1,
SPC25, EXOC5, THUMPD1, GPAT4, TRADD, GATAD2A, SERF2, PLEKHM1, FBXO10, MLLT3, OPTN, ABL2, CDCA7L, CCDC22, ZNF729, EMC8, RAB37, PRR15L, FBXO36, RBM19, HNRNPAB, LPIN2, ZCCHC17, H2BC9, POLR3F,
HM13, RPS17, TMEM108, ZNHIT6, RSRC2, RPS6KC1, GRAMD4, BAG4, ENTREP1, CHCHD7, SUSD6, AAMDC, BRAF, TOB1, MAGOHB, RREB1, ZC3HAV1L, RPUSD2, RPN1, ADAT1, IGSF5, TMTC3, SLC30A3, SRPK3, GOLGA1,
CNOT3, KLF5, EIF2S1, CD8A, MAP3K4, RTL3, RCBTB1, PLEK2, SGTB, KPNA1, ABCA13, MAN2B1, DSTYK, ART5, NOAZFP, MBTPS1, PA2G4, TBKBP1, RFXAP, ARF4, ABHD15, RAN, DDX54, ODF2, RUSC1,
ZRANB3, B3GALNT2, PIP4K2B, INO80E, PLAGL1, SMC6, PDE1B, PDAP1, RGS16, VMA21, IARS1, CCIN, PFAS, CA7, MCM3, ZNF689, BCL2, RIMBP3, CRTC3, ZSCAN26, SORBS2, NBN, TMCC1, SF1, BCAP31,
PGRMC2, DPF3, FAT1, TMEM210, WIPF3, SNX4, THRAP3, PHF2, FTSJ3, PITPNM1, TOPBP1, AFG3L1P, BRI3BP, CRIM1, MACF1, PAFAH1B1, GULOP, IDH2, WARS1, NEMP2, CACYBP, PNO1, PKMYT1, RPA1, DECR1,
PDSS2, DCAKD, SLC25A24, GPATCH2, TENM2, KATNIP, STARD7, FLOT2, SEL1L, NUDCD2, CFAP251, PELI2, ZMYM3, UNC80, RANBP3, TNPO1, MIA3, LCOR, GET1, POLR1A, CLIC5, NUP133, TMOD4, PLEC, CABYR,
SCPEP1, DDHD1, PPP2R3A, TOM1L1, RPL13, TARS1, ZNRF3, RHOBTB3, HAUS6, GRK6, R3HDM2, R3HCC1L, OR2H2, ERCC1, ATP11C, FBXL12, ENKD1, NABP1, ASB1, HYCC1, ABHD17A, RICTOR, TOM1L2, MAGED1, ATP23,
MIAT, TTC7B, FNIP1, PIGT, RRAS2, NAA35, DYNLL1, RWDD1, USP15, CKLF, SLC6A2, AMZ2, SNRNP40, AFG2A, XRN2, ZNF384, RALGPS1, TMEM91, MBD1, CEP295NL, CCND3, LCORL, CLIP1, TANC2, MFAP3,
TSFM, PIH1D1, ARHGEF9, CD200R1L, ODC1, ZNF606, ALX3, CTSL, P2RX4, PMS1, HERC1, PRKCD, CRELD2, ESF1, RGL2, KIAA0586, PPP1R12B, CFAP91, NXPE3, MFSD2B, SPN, ZNF471, FADS1, BLTP1, FAIM2,
POLR2B, HIC2, GEN1, ZDHHC14, CNST, DMRTA2, RBX1, DIS3L2, SSU72, RBPJ, NTRK3, NELFE, RNMT, EIF4EBP2, TRA2A, PRR18, DNPEP, TBL1XR1, ZNF451, RNF40, PSMF1, PRRG1, DOCK9, PPP2R5C, PHGDH,
ZYG11B, KDM6B, ALDH16A1, ANKRD28, GLCCI1, TFAM, CRYL1, ENPP3, GLE1, EVI2A, MARS1, DICER1, HERPUD1, PDSS1, PPAT, APH1B, CD5L, ZMYND15, GPX4, TMEM138, SAFB, JOSD2, CNOT8, SPCS2, RPL7L1,
PAPOLA, DEPTOR, VAMP4, THRA, SIK3, ZSWIM1, KBTBD8, HTR5A, DENND3, SCAMP4, PER2, ELAC1, FBXO44, NSL1, MBNL3, BTNL9, AHCTF1, EME1, SCAF11, MICALL1, SYNRG, DCTN4, FBXO30, ARMCX2, TKT,
ETV6, PHF24, BFSP1, UQCRQ, HACD1, CENPE, SEPTIN4, COQ3, ATCAY, USP3, CIMIP2A, TBC1D31, DEK, SLC30A7, HIRA, CCNB1, SCRT1, GSPT1, FGFBP3, SIGMAR1, ILF3, TAF4B, GPRC5C, FGF14, LHPP,
DPH3, DENND6B, SLC7A6, DYRK2, WDSUB1, MSI2, DCTD, TRAF6, GGCT, ZC2HC1C, PDK1, BOD1L1, NUP54, DNAJC21, USP22, PTGES3, MMGT1, KIAA0513, PWWP2B, TRAK1, CREM, UCHL3, OCRL, CSRNP3, UBAP1,
DDR1, MRPL12, SVIP, SMC3, CDK5RAP2, PIGV, LIMA1, CASP14, SOWAHB, SLC25A5, DCAF13, EIF2AK1, ARL5B, GFM2, ALDH2, MARK2, LOC102723903, PAXX, TTYH3, SOS1, UVRAG, NOB1, TMEM169, HOMER1, GRWD1,
KALRN, SUGP2, RUFY3, H3-3A, CAPG, CBFA2T3, DAP, SEMA7A, PPP4R3B, KAT6A, SELENOS, ZNF292, BIRC6, SIRAL2, NADK2, ADGRL2, ZNF627, TTBK2, FOXO4, BICD2, TBCA, ASXL2, KRR1, NT5C3B, MAN1A2,
ZNF274, CCDC182, UBE2D3, GPN1, MAP2K5, LMNB2, EEF1D, DBR1, BCL7A, CHCHD3, CLTB, LONP2, IRAK1, CCDC18, EP400, NOS1, RCOR1, STRADB, TTC14, SLX4, ZCCHC2, CEP95, MEX3D, POLH, SUCO,
MOGAT2, F10, RRP7A, DPY19L1, LSM6, SHOX2, TP53INP2, SMG1, TOP2A, RBM14, ITGA5, ZFP90, FBXW2, ITK, SNRNP200, TAF9B, NCBP3, FBN1, ADPRH, TRIP6, SNTB2, ZFAND3, YY1, FZD6, ARL6IP1,
GRN, ST3GAL6, ZNF563, RRP12, AHSA2P, NPEPL1, ZNF878, SLC9A6, CELA3B, KHSRP, PPP1R3E, STIM2, ATP5MF, ARL14EP, KCNN4, PRTG, AP2B1, CYP20A1, ANK2, PREPL, TMEM106C, WDR37, PIKFYVE, UTP18, CCT6A,
UCP2, FJX1, NOMO1, MBD5, SDHAF1, RAPGEF5, DDX49, PITPNB, DBNL, UQCRC2, PLPP2, RSF1, SNX25, PRPF19, DLK2, RIOK2, ARHGAP11A, TMEM63B, CD99L2, ZFP64, IL31RA, SV2B, PCIF1, FBXW8, TMEM141,
STK38L, SFXN5, TEX2, MPV17, CPNE5, RNASEH1, XXYLT1, TAF1D, SP1, SUFU, CXCL1, HMGB1, FAR2, GRSF1, UBE2Q1, PPP1R8, CSNK2A1, RPS28, RTEL1, BLTP2, USP31, GPR171, IBA57, IRAG2, CD80,
GART, VRK2, MBTD1, RBM4B, CD28, FAM53A, GPAA1, PPHLN1, GALM, ELP1, EMC3, TUBGCP5, BANF2, DMWD, HNRNPC, RORA, PTPN1, SKAP1, TBPL1, TULP3, PIF1, FDFT1, ULK2, ETV5, PAXIP1,
TMEM40, NMNAT2, FLT1, FOXK1, SCARB2, PARD3B, NUFIP2, ELMOD3, EIF2S2, VARS1, SPDEF, QTRT2, UPF3A, SOCS6, CYP2B6, CACTIN, TEC, KLRK1, ZNF358, APTX, GNE, CHAT, ELOVL1, ADGRL3, GP1BB,
TSR1, EIF3H, SGO2, ZNF251, RBM5, GRIK1, ATP2B1, KAT5, XK, MKRN1, CXorf65, PYGB, MYADM, PLK4, RPS20, RGS7BP, CLTA, SUZ12, UBE3A, TMEM144, VPS33A, LYPD2, SYT7, OGG1, XPR1,
STMN1, OSCP1, ZFP36L2, MORN2, FSBP, ACER2, TIPRL, TUT4, KIZ, USP6NL, PRRT3, CFAP410, THPO, RBMS3, CLTC, OSGEPL1, CCND1, TBL1X, SDHC, POLR3B, TCAM1P, NEU1, CAMTA1, YLPM1, SLC52A2,
NEUROD2, MPPED2, VLDLR, TAPBPL, PRKDC, UBE2N, RPS6KB1, GINS3, THOC2, AMN1, CHMP4B, DCAF11, AKT1S1, ATP2C1, UBXN1, CAMSAP1, KCNJ15, RBFOX3, PROKR1, ICAM2, NDUFS6, MAP3K10, PTGR3, HGD, NINJ1,
RHBDF2, CDKN1B, PARN, FBXO45, SLC25A46, NDUFB7, BECN1, WNT10A, MTREX, CLN8, BRD8, CGRRF1, GPR88, NCOA4, EOGT, CCM2, SH2B1, AR, CCS, FNBP1, NRXN3, CNTN4, ZNF688, ALG8, NTAQ1,
RBM6, ZFAND5, TARS2, SORL1, MGAT2, KIF22, SPTLC1, LMAN2L, SOX1, CLCN5, CDC42BPB, TSPAN13, VPS39, MBNL2, PIK3CB, JARID2, CYP4X1, MED13L, CCDC34, HRH1, DLGAP5, MROH2A, ELP4, CHRNA6, CPM,
LARP4B, ANP32A, STAG2, PIM3, SBF2, LARS1, LETMD1, NR2C1, SAV1, SLC29A4, TMEM191C, SGF29, CAD, CCNB1IP1, KDM4A, DPCD, KCNQ2, IFNA4, KAT2B, SLC24A4, AARS1, THYN1, TMCO5A, MRAP, CEBPG,
ARL1, ACAP2, NR2C2, TESPA1, PRAG1, SRR, SORT1, TCN2, MEF2A, KNOP1, DUSP12

Decreased expression (230):
MIS18A, FAHD2A, TOP3B, BCL2L11, ZNF182, ANKS1B, RBM24, TEAD4, CEP350, UNC5A, IFNAR2, MYCL, CLN6, MCEE, FAM114A2, RIT2, OPALIN, LIPI, PGM1, TXNDC9, NONO, TRIM46, FXR1, MORC3, SAMM50,
WDR46, RPRD2, B3GALT5, PRDM2, AJM1, CARS1, SMYD5, CERS6, SMARCA2, SORBS1, OSTC, YWHAZ, TET2, GIT2, GTF2H2, CACFD1, SMC4, A2M, P4HA1, DCUN1D5, MAN1B1, NEDD4L, CDH7, INTS7, ZNF664,
SAMD4A, RRM2B, LCMT2, ZNF398, IL5, TMED5, NOP58, DCAF12L1, MAPKAPK3, MUC20, IFNAR1, URB1, LIMD2, DDX47, CLDND2, CSNK2A2, JMY, VIL1, WASF2, DRAM2, AGTRAP, BOLA1, ZNF445, IFFO1, LRRC2,
FOXF1, RPA2, ZNHIT3, SLC35E4, KLHL12, SMARCAD1, RETN, ARHGAP39, FAAH, TADA3, BMP7, TIMM50, SYN2, RIMS3, SNRNP48, SMARCD2, PEDS1, FASTKD3, CHRNA3, NFKBIB, MARK4, PNPLA8, IFT25, TAMALIN, KRIT1,
ZNF394, SERPINB9, ARHGAP5, RNF170, ETF1, IPO4, BMS1, COX8BP, CDC27, PDHX, USPL1, CRISPLD2, TSR2, ITPKC, RGS20, AP3B2, KCTD14, XKR5, YIPF1, FAM53B, CCNG2, CNOT9, EPB41L4B, PDLIM7, SANBR,
NAALADL1, LAPTM4B, IRF1, NARS2, R3HDM1, STXBP5, S100A5, MROH1, FARSA, BLTP3A, VMA22, FAM167B, GDF9, SLC12A9, LNPEP, WDR59, FAM20A, CCDC87, SNORD22, FASTK, CFAP20, CLCA4, MGP, HINT3, GPR146,
CA14, VWA3A, FNTA, CTNNA3, CCDC6, INCENP, LIME1, INSM2, MAP4K4, MRPL2, PNLIPRP2, ANKHD1, TAP2, CDC34, RAB3GAP2, TFPT, FAM13C, N4BP2, SNORD104, RPS15A, LRRC36, PIGU, RNASET2, NFS1, NDUFA10,
UBR1, ARHGAP19, PLAUR, CDH26, PIGM, MS4A2, MAPK14, TIA1, IL18BP, RNF220, MALAT1, SMARCC1, TRARG1, SDE2, H6PD, ANAPC5, RBM12B, SEMA5A, SNHG11, TOP1MT, MKS1, ASB5, ATPSCKMT, PTCHD1, CCDC85B,
DNAL1, STXBP5L, SYT11, HSPA8, UBL4B, KDM5C, RWDD3, POLA1, SLC5A3, SRY, SNX29, KCNIP3, B3GNT7, PTPN18, FSCN2, DCTN5, OPRM1, MED13, INTS8, TSPAN33, FBXL4, NUP98, CFLAR, MBLAC1, PHF7,
CSF2RBP1, MIER1, ZNF287, FAM114A1, ATG4C

Set: rnf2_20805357_megakaryocytic_l8057_lof_mouse_gpl1261_gse33659
Study: GSE33659
Link: http://www.ncbi.nlm.nih.gov/geo/query/acc.cgi?acc=GSE33659
